Organism: Homo sapiens
Source: Harmonizome dataset Tahoe Therapeutics Tahoe 100M Perturbation Atlas
Set type: drug perturbation
Association: gene-drug perturbation associations by differential expression of gene following drug perturbation
Measurement: gene expression by RNA-seq

Increased expression (100):
AKAP12 CRIM1 CD55 HIVEP2 EPS8 RNF145 ELL2 NR3C1 PABPC1 FNDC3A TXNIP FNDC3B ANKRD28 JMJD1C NEK7 FAM13A HIPK2 LTBP1 FMNL2 MKLN1 WAC RICTOR ERBIN NPAS2 ABL2
UBE2H ESYT2 ZC3H12C MBNL1 TANC2 MAP4K4 XPO1 PDLIM5 KMT2C KMT2E CDC73 ERRFI1 ARHGEF12 SIRT1 UBR5 CARD16 HSP90B1 PDE4D HERC4 QKI ATP2B4 PARD3 NEDD4L FNIP1 TTC3
ATF6 NTN4 ATXN1 MMAB HELZ TGFB2 PTK2 IL6ST NPTN SEMA3C KDM6A GLS2 GPHN OGA ELF2 YAP1 IRS2 DSCAM PUM2 RAB10 AKAP13 SAMD4A ETNK1 CPEB2 PRRC2C
ZNF292 HSP90AB1 LHFPL2 SSBP2 TOP1 GOLGA4 WSB1 ARID4B LRBA ATP2B1 PPP1CB LIFR SLC38A2 ACTR3 BTAF1 RB1CC1 SRPK2 ASAP1 ATOSA CTBP2 MYO1B LCORL YBX3 ERO1A UBA6

Decreased expression (100):
FN1 NRG1 PTGS2 CYP1B1 HMGA2 GAPDH SQSTM1 TMSB10 ITGA1 GLIS3 ASPH HLA-B VCL S100A6 IFI27 ITGA2 ZC3HAV1 TMSB4X P4HB RAI14 LOC102724023 TPT1 SOX4 FTL DNAH5
PTMA ETV6 NDRG1 ACTG1 EGR1 VIM LRRC23 ENO2 IFI6 ENO1 SYT1 ZFP36L1 SLC5A3 ITGA3 MBD5 NCOA7 KCNMA1 MRPS6 SFRP1 SLC35F3 ZBTB20 SERPINE2 IGFBP3 PLIN2 TENM4
TAS2R14 PHLDA1 AHRR CENPF AEBP2 SCD STC2 KCNQ5 PTPRD TGFA TFPI2 HMGA1 NT5E ASPM FAM20C B2M S100A10 NAV1 P4HA2 LOX HLA-A S100A9 SLC16A3 CD63 CANX
ARL6IP1 TSC22D1 LMNA MAML2 TNNC1 LOC112694756 SOX5 RPL31 TBC1D22A SPDYA DUSP6 TTC28 RNF213 HSP90AA1 IER3 JUN CCDC91 DPYD OSMR TNS3 OXR1 AHNAK2 GNPDA1 CTSD ATP1B1

Gene list: Sinomenine_SW 900
Sinomenine perturbation in SW 900 cell line (Tahoe Therapeutics)
